Organism: Homo sapiens
Source: Enrichr library LINCS L1000 Chem Pert
Set type: genes differentially expressed after treatment with a drug or compound
Resource: https://clue.io/

Up-regulated or higher (73):
- CD24 (CD24 molecule)
- PATJ (PATJ crumbs cell polarity complex component)
- LAMB4 (laminin subunit beta 4)
- BCAR3 (BCAR3 adaptor protein, NSP family member)
- IGHMBP2 (immunoglobulin mu DNA binding protein 2)
- CDH3 (cadherin 3)
- PCNA (proliferating cell nuclear antigen)
- UBR7 (ubiquitin protein ligase E3 component n-recognin 7)
- GRWD1 (glutamate rich WD repeat containing 1)
- NPAS2 (neuronal PAS domain protein 2)
- TM4SF1 (transmembrane 4 L six family member 1)
- PRPF18 (pre-mRNA processing factor 18)
- SFRP1 (secreted frizzled related protein 1)
- REEP4 (receptor accessory protein 4)
- PHKA1 (phosphorylase kinase regulatory subunit alpha 1)
- KATNA1 (katanin catalytic subunit A1)
- DNMT1 (DNA methyltransferase 1)
- ITPR1 (inositol 1,4,5-trisphosphate receptor type 1)
- ITGB1BP1 (integrin subunit beta 1 binding protein 1)
- SNX11 (sorting nexin 11)
- NSUN6 (NOP2/Sun RNA methyltransferase 6)
- ITGB5 (integrin subunit beta 5)
- CXCR4 (C-X-C motif chemokine receptor 4)
- ACTL7A (actin like 7A)
- ZNF821 (zinc finger protein 821)
- PRPF4 (pre-mRNA splicing tri-snRNP complex factor PRPF4)
- COPZ1 (coat protein complex I subunit zeta 1)
- TAF6 (TATA-box binding protein associated factor 6)
- TAFAZZIN (tafazzin, phospholipid-lysophospholipid transacylase)
- NPY (neuropeptide Y)
- ZCCHC24 (zinc finger CCHC-type containing 24)
- RBKS (ribokinase)
- IFNAR1 (interferon alpha and beta receptor subunit 1)
- TAPBPL (TAP binding protein like)
- MOG (myelin oligodendrocyte glycoprotein)
- CTNNAL1 (catenin alpha like 1)
- PCLAF (PCNA clamp associated factor)
- ETS1 (ETS proto-oncogene 1, transcription factor)
- IFT122 (intraflagellar transport 122)
- MEAK7 (MTOR associated protein MEAK7)
- IL16 (interleukin 16)
- FOXM1 (forkhead box M1)
- XPO6 (exportin 6)
- WASHC3 (WASH complex subunit 3)
- IGHM (immunoglobulin heavy constant mu)
- CDC42EP1 (CDC42 effector protein 1)
- KLHL26 (kelch like family member 26)
- ZNF83 (zinc finger protein 83)
- IER3IP1 (immediate early response 3 interacting protein 1)
- ACAA2 (acetyl-CoA acyltransferase 2)
- KIAA0894
- TJAP1 (tight junction associated protein 1)
- SIGLEC8 (sialic acid binding Ig like lectin 8)
- CDC14B (cell division cycle 14B)
- NRIP3 (nuclear receptor interacting protein 3)
- P2RY13 (purinergic receptor P2Y13)
- GCLC (glutamate-cysteine ligase catalytic subunit)
- GNA11 (G protein subunit alpha 11)
- ATP1B1 (ATPase Na+/K+ transporting subunit beta 1)
- LMX1B (LIM homeobox transcription factor 1 beta)
- YME1L1 (YME1 like 1 ATPase)
- SPICE1 (spindle and centriole associated protein 1)
- APEH (acylaminoacyl-peptide hydrolase)
- TIMP3 (TIMP metallopeptidase inhibitor 3)
- ENPP1 (ectonucleotide pyrophosphatase/phosphodiesterase 1)
- LETM1 (leucine zipper and EF-hand containing transmembrane protein 1)
- PCBD1 (pterin-4 alpha-carbinolamine dehydratase 1)
- WSB1 (WD repeat and SOCS box containing 1)
- PSMD10 (proteasome 26S subunit, non-ATPase 10)
- ASPN (asporin)
- ETF1 (eukaryotic translation termination factor 1)
- IDH3B (isocitrate dehydrogenase (NAD(+)) 3 non-catalytic subunit beta)
- BNIP3 (BCL2 interacting protein 3)

Down-regulated or lower (46):
ABCC3 ADCY2 AP1M2 APRT ARHGAP35 ARPP19 ASMTL-AS1 ATF4 ATP2C1 ATXN7L1 B4GALT7 BABAM2 BAX BRD4 BTC C6orf62 CACFD1 CACTIN CD7 CDK13 CPS1 CPS1-IT1 CSH1 CYP17A1 DEPDC5
DHRS12 DPYD EDNRB EVA1B GNL3L GOLPH3L H3C11 HLF KCNJ5 LST1 NALF2 NXT1 OPLAH PPP1R17 PPP2R3C SBSPON SZRD1 TIMELESS UFM1 ZNF287 ZNF814

Gene set: CPC003 HA1E 24H-testosterone propionate-10.0
